Compound: vanoxerine
Species: Homo sapiens
Database: DSigDB
Evidence: expression signature from Connectivity Map microarrays

Up in MCF7 cells (61):
- ADPRM (ADP-ribose/CDP-alcohol diphosphatase, manganese dependent)
- ATF3 (activating transcription factor 3)
- CCNL1 (cyclin L1)
- CDKN2AIP (CDKN2A interacting protein)
- CEBPB (CCAAT enhancer binding protein beta)
- CHAC1 (ChaC glutathione specific gamma-glutamylcyclotransferase 1)
- DDIT3 (DNA damage inducible transcript 3)
- DDIT4 (DNA damage inducible transcript 4)
- DNAJB9 (DnaJ heat shock protein family (Hsp40) member B9)
- DUSP1 (dual specificity phosphatase 1)
- EGR1 (early growth response 1)
- EGR3 (early growth response 3)
- GADD45B (growth arrest and DNA damage inducible beta)
- GDF15 (growth differentiation factor 15)
- H2AC7 (H2A clustered histone 7)
- H2BC21 (H2B clustered histone 21)
- H3C1 (H3 clustered histone 1)
- H3C10 (H3 clustered histone 10)
- H3C11 (H3 clustered histone 11)
- H3C12 (H3 clustered histone 12)
- H3C2 (H3 clustered histone 2)
- H3C3 (H3 clustered histone 3)
- H3C4 (H3 clustered histone 4)
- H3C6 (H3 clustered histone 6)
- H3C7 (H3 clustered histone 7)
- H3C8 (H3 clustered histone 8)
- H4C1 (H4 clustered histone 1)
- H4C11 (H4 clustered histone 11)
- H4C12 (H4 clustered histone 12)
- H4C13 (H4 clustered histone 13)
- H4C14 (H4 clustered histone 14)
- H4C15 (H4 clustered histone 15)
- H4C16 (H4 histone 16)
- H4C2 (H4 clustered histone 2)
- H4C3 (H4 clustered histone 3)
- H4C4 (H4 clustered histone 4)
- H4C5 (H4 clustered histone 5)
- H4C6 (H4 clustered histone 6)
- H4C8 (H4 clustered histone 8)
- H4C9 (H4 clustered histone 9)
- HERPUD1 (homocysteine inducible ER protein with ubiquitin like domain 1)
- HMOX1 (heme oxygenase 1)
- ID1 (inhibitor of DNA binding 1)
- IER2 (immediate early response 2)
- IFIT1 (interferon induced protein with tetratricopeptide repeats 1)
- IFIT2 (interferon induced protein with tetratricopeptide repeats 2)
- JUN (Jun proto-oncogene, AP-1 transcription factor subunit)
- KLF10 (KLF transcription factor 10)
- MAFF (MAF bZIP transcription factor F)
- MYC (MYC proto-oncogene, bHLH transcription factor)
- OASL (2'-5'-oligoadenylate synthetase like)
- PFDN4 (prefoldin subunit 4)
- PMAIP1 (phorbol-12-myristate-13-acetate-induced protein 1)
- PSPC1 (paraspeckle component 1)
- SFPQ (splicing factor proline and glutamine rich)
- SLC7A11 (solute carrier family 7 member 11)
- SNHG17 (small nucleolar RNA host gene 17)
- SPATA2 (spermatogenesis associated 2)
- TIPARP (TCDD inducible poly(ADP-ribose) polymerase)
- VEGFA (vascular endothelial growth factor A)
- ZFP36 (ZFP36 zinc finger CCCH-type)

Down in PC3 cells (1):
PDCD6

Up in PC3 cells (77):
- ADM (adrenomedullin)
- ARC (activity regulated cytoskeleton associated protein)
- ATF3 (activating transcription factor 3)
- BAMBI (BMP and activin membrane bound inhibitor)
- BCL6 (BCL6 transcription repressor)
- BRD2 (bromodomain containing 2)
- CDC42EP3 (CDC42 effector protein 3)
- CDKN1C (cyclin dependent kinase inhibitor 1C)
- CEBPB (CCAAT enhancer binding protein beta)
- CHAC1 (ChaC glutathione specific gamma-glutamylcyclotransferase 1)
- CITED2 (Cbp/p300 interacting transactivator with ED-rich tail 2)
- CTH (cystathionine gamma-lyase)
- CXCL1 (C-X-C motif chemokine ligand 1)
- CXCL2 (C-X-C motif chemokine ligand 2)
- DDIT3 (DNA damage inducible transcript 3)
- DDIT4 (DNA damage inducible transcript 4)
- DNAJB9 (DnaJ heat shock protein family (Hsp40) member B9)
- DUSP1 (dual specificity phosphatase 1)
- EGR1 (early growth response 1)
- ELF3 (E74 like ETS transcription factor 3)
- ETS2 (ETS proto-oncogene 2, transcription factor)
- FOS (Fos proto-oncogene, AP-1 transcription factor subunit)
- GADD45B (growth arrest and DNA damage inducible beta)
- H2AC7 (H2A clustered histone 7)
- H3C1 (H3 clustered histone 1)
- H3C10 (H3 clustered histone 10)
- H3C11 (H3 clustered histone 11)
- H3C12 (H3 clustered histone 12)
- H3C2 (H3 clustered histone 2)
- H3C3 (H3 clustered histone 3)
- H3C4 (H3 clustered histone 4)
- H3C6 (H3 clustered histone 6)
- H3C7 (H3 clustered histone 7)
- H3C8 (H3 clustered histone 8)
- H4C1 (H4 clustered histone 1)
- H4C11 (H4 clustered histone 11)
- H4C12 (H4 clustered histone 12)
- H4C13 (H4 clustered histone 13)
- H4C14 (H4 clustered histone 14)
- H4C15 (H4 clustered histone 15)
- H4C16 (H4 histone 16)
- H4C2 (H4 clustered histone 2)
- H4C3 (H4 clustered histone 3)
- H4C4 (H4 clustered histone 4)
- H4C5 (H4 clustered histone 5)
- H4C6 (H4 clustered histone 6)
- H4C8 (H4 clustered histone 8)
- H4C9 (H4 clustered histone 9)
- HERC5 (HECT and RLD domain containing E3 ubiquitin protein ligase 5)
- HERPUD1 (homocysteine inducible ER protein with ubiquitin like domain 1)
- IFI44 (interferon induced protein 44)
- IFIH1 (interferon induced with helicase C domain 1)
- IFIT1 (interferon induced protein with tetratricopeptide repeats 1)
- IFIT2 (interferon induced protein with tetratricopeptide repeats 2)
- IFIT3 (interferon induced protein with tetratricopeptide repeats 3)
- JUN (Jun proto-oncogene, AP-1 transcription factor subunit)
- KLF4 (KLF transcription factor 4)
- KLF6 (KLF transcription factor 6)
- MT1F (metallothionein 1F)
- MT1M (metallothionein 1M)
- MT1X (metallothionein 1X)
- NEDD9 (neural precursor cell expressed, developmentally down-regulated 9)
- OASL (2'-5'-oligoadenylate synthetase like)
- PMAIP1 (phorbol-12-myristate-13-acetate-induced protein 1)
- PPP1R15A (protein phosphatase 1 regulatory subunit 15A)
- PTGER4 (prostaglandin E receptor 4)
- PTGS2 (prostaglandin-endoperoxide synthase 2)
- RND1 (Rho family GTPase 1)
- RSAD2 (radical S-adenosyl methionine domain containing 2)
- SAT1 (spermidine/spermine N1-acetyltransferase 1)
- SLC30A1 (solute carrier family 30 member 1)
- SLC3A2 (solute carrier family 3 member 2)
- TENT5A (terminal nucleotidyltransferase 5A)
- TIPARP (TCDD inducible poly(ADP-ribose) polymerase)
- ZC3H12A (zinc finger CCCH-type containing 12A)
- ZC3HAV1 (zinc finger CCCH-type containing, antiviral 1)
- ZFP36 (ZFP36 zinc finger CCCH-type)
